Gene list: CSTB_KO_GDS5089_486_mouse_Cerebellum and granule neurons
Species: Mus musculus (genes given as human orthologs)
Database: Harmonizome dataset GEO Signatures of Differentially Expressed Genes for Gene Perturbations
Study: GDS5089
Link: http://www.ncbi.nlm.nih.gov/geo/query/acc.cgi?acc=GDS5089
Set type: gene perturbation
Association: gene-gene associations by differential expression of gene A following perturbation of gene B
Measurement: gene expression by microarray

Increased expression (274):
A2M, ABCA4, ABCG8, ACKR5, AGFG2, ALB, AMMECR1, ANAPC10, ANO6, AQP1, ARF6, ARHGDIG, ARL6IP5, ARNT2, ARPC2, ATP1A1, ATP7A, AUH, AURKB, B3GALT2, BARX2, BBS1, BBS5, BTD, CA12,
CA14, CALML4, CAPSL, CASP8AP2, CCN4, CCNE2, CDC42EP2, CDC42SE1, CDH11, CDH26, CDKN2A, CELF3, CFL1, CHTF8, CLCN1, CLDN2, CLEC3B, CLIC4, CLIC6, CNTFR, COCH, COL8A1, COL8A2, COLEC12, COPS7B,
COTL1, CPLX2, CRLF2, CRYBG3, CSTB, CTSK, CYB561, CYP51A1, CYP8B1, CYTH1, DCAF10, DENND2A, DENND2D, DLGAP3, DLX2, DMAC1, DMP1, DMTN, DNAH6, DNAL4, DPP6, DPP7, DRAXIN, DUSP1, DUSP6,
DYNLRB2, ECT2, EEFSEC, EFCAB11, EGFLAM, EIF2S3, EN1, ENKUR, ENPP2, ENSA, EPB42, ETV5, EXOC2, EXOSC4, FAM110A, FAM167A, FANCF, FANK1, FASTKD1, FCRLA, FHL5, FOLR1, FOXJ1, FOXO1, FRAT1,
FREM1, FXYD1, GAN, GAS2L3, GCLC, GIPC2, GPC2, GPX8, GRAMD1B, GSX1, H19, HAUS6, HFE, HSD11B2, HSD17B11, HSD17B13, HSPA4, HSPA4L, HTR2C, IFT80, IGFBP2, IL33, IQSEC3, ISLR2, ISOC1,
JPT2, KCNE2, KCNJ13, KDELR1, KGD4, KIAA0513, LAMA2, LAMTOR2, LBP, LOC100507656, LRATD2, LRRC23, LUM, LVRN, LYAR, LYST, MACROD1, MANBA, MAX, MCM6, MDFI, MDFIC, MGARP, MLF1, MMP16,
MORC1, MOXD1, MPST, MPZ, MRC1, MRPL15, MYO7A, NAA38, NAGK, NCKAP5, NDUFV2, NECAB1, NEUROG2, NID2, NLN, NPY2R, NRXN2, NSUN5, NUSAP1, OLFML1, OLIG3, OTX2, PBDC1, PCDH8, PCDHB11,
PCDHB15, PCDHB16, PCDHB3, PDE1C, PEX5, PHLDB2, PI4K2A, PKDCC, PLA2G10, PLA2G1B, PNPLA3, POP7, POSTN, PPFIBP2, PPM1N, PPP1R3B, PPP4C, PRKAA1, PRKAR2A, PRRC2C, PRSS12, PSAP, PSMC1, PUS1, R3HDM2,
RAB5C, RAD23B, RAI2, RALY, RANBP10, RBP1, RFX8, RNF168, RNPC3, RPL3, RRAGA, RSL1D1, SAFB2, SDHAF2, SEC23IP, SETD5, SHROOM4, SHTN1, SLC16A2, SLC1A2, SLC26A11, SLC38A10, SLC4A2, SLC4A5, SLC6A2,
SLC9B2, SLMAP, SNX33, SOSTDC1, SPA17, SPSB4, STRBP, SULF1, SVEP1, SYCE1L, SYT16, TAF13, TAF15, TARS2, TATDN2, TBCD, TBL1X, TDG, TGFBI, THOC2, TLCD2, TMEM132D, TMEM26, TMEM39B, TNFRSF9,
TPCN2, TPD52L3, TRPM3, TTC5, TTR, TUB, TUBB6, UBTF, UNC5D, USP9Y, UTP3, VAT1L, VGLL4, WDR86, WIF1, XCL1, YES1, ZAP70, ZIC2, ZMAT5, ZNF146, ZNHIT1, ZNHIT3, ZSWIM3

Decreased expression (203):
ABCA9 ABCC3 ADAM11 ADAMTS1 ADAMTS18 ADAR ADAT2 ADGRE1 AGT ALDH1A1 ATE1 ATP4A ATP6V1C2 ATXN10 B3GALT6 BDH1 CA4 CACNA2D3 CASR CBFB CD74 CDH22 CDV3 CENPB CIB2
CLTA CNMD CNP COL23A1 COL7A1 COPE COQ6 CORIN CPA4 CPA6 CPEB1 CPS1 DCT DCTN5 DDX3Y DHX36 DLG5 DSC2 DZIP1 EDAR EIF3G ELAC2 ELMOD1 ENO2 ENPP6
EPHX4 FAM107A FAM110C FAM13C FAM227A FAM78A FAT2 FGF7 GABRA6 GABRD GABRG1 GPR26 GPRC5D GRIA3 HARBI1 HSD11B1 IL1RAPL2 IL23A INPP4A JAK1 KCNA1 KCNMB1 KDM2A KDM5D KIFBP
KLC4 KMT5B KRTAP4-3 LCP1 LDOC1 LGI3 LHX9 LRRC20 LZIC MAG MAGED1 MAL MAL2 MARCHF11 MARCHF3 MAST1 MBP MDM4 MEF2D MFAP5 MINAR2 MMP9 MOBP MOG MPEG1
MRPS17 MYBPC3 MYL6B NAA10 NCKIPSD NDUFA8 NEFH NEU3 NEUROG3 NINJ2 NKRF NLRC5 NMRAL1 NOS3 NRP2 NTSR2 NUDT19 OAZ3 OBI1 OMD OR52A1 ORAI3 OVGP1 OXLD1 PAH
PAOX PCBP3 PCDH9 PDIK1L PDLIM2 PEA15 PGPEP1L PHF7 PHOSPHO2 PIGS PKP1 PLEKHA3 PLEKHM2 PLLP PLP1 POFUT4 POMC POP4 PPP3R2 PRKCE PSD2 PTGDS PVALB RAB11FIP5 RABEP1
RAD51AP1 RASGRF1 REEP6 RFESD RGS1 RGS8 RGS9 RNF112 RNF208 RYR2 S100B SACK1E SAFB SAMD12 SEMA3G SFT2D1 SH2D6 SLC17A7 SLC24A3 SLC2A6 SMUG1 SNRNP200 SOWAHB SPEN SPRY4
SPRYD4 SST STK24 SUCNR1 SYT12 TACC1 TAS2R4 THY1 TIFA TMBIM1 TMEM151B TMEM63C TMX4 TSPAN4 TUBB4A UGT8 USF3 VEGFD XPO6 XRN1 YPEL5 ZBTB5 ZBTB8B ZC3H4 ZDHHC22
ZNF148 ZNF512 ZNF653
